Organism: Mus musculus
Source: Enrichr library Gene Perturbations from GEO
Set type: genes differentially expressed after knockdown, knockout, mutation or overexpression of the named gene
Resource: http://www.ncbi.nlm.nih.gov/geo/

Up-regulated or higher (222):
1110004F10Rik, 1200015M12Rik, 1200016E24RIK, 2310002L09Rik, 2310030G06Rik, 2610005L07Rik, 2700079J08Rik, 2900052N01Rik, 3110021A11Rik, 3930401B19Rik, 6720475J19Rik, 6820431F20Rik, A930018M24Rik, Adam8, Adamts1, Adgrl4, Ahcyl1, AI314180, Amd1, Angpt1, Ank, Ap3m1, Arcn1, Asb11, Asb14,
Asb15, Atl2, Azin1, Batf3, BC048679, Ca4, Cacnb2, Calhm4, Camp, Ccl8, Ccl9, Ccnb1ip1, Ccng1, Ccrl2, Cd209g, Cd74, Cenpf, Cish, Cldn5, Clic5, Coq7, Ctnnal1, D7Wsu130e, Dapk2, Dbt,
Dctn5, Dgat2, Dhrs4, Dnajb1, Dnajc7, Dnm1l, Drc8, Dsg2, Dsp, Dusp18, E430024C06RIK, Ear12, Edn3, Ednra, Eif4g1, Emcn, Enpp5, Fbp2, Fbxw8, Fetub, Fgf13, Fv1, G0s2, Gata4, Gbp6,
Glo1, Gm2223, Gorasp2, Gpam, Gpbp1, Gpcpd1, Gpr22, Gsdme, H2-Aa, H2-Ab1, H2-Eb1, H2-Q7, H2ac18, H2bc13, H3c15, H3c2, H4c8, Hadh, Hccs, Hcn1, Herpud1, Hipk3, Hmox1, Hoxc9, Hsd11b1,
Hsp90b1, Hspa1b, Hspb7, Hspe1, Ier3, Igsf23, Inka2, Isca1, Jak1, Kitl, Klk1b26, Kpna1, Kpna3, Krt33b, Lin7c, Lman1, LOC100045796, LOC100504837, LOC100505088, Lpcat3, Lrtm1, Lypla1, Mfap5, Mgl2, Mir142,
Mmp3, Mpi, Mr1, Msrb3, Mt2, Psap, Mtmr1, Myh6, Myot, Naaladl1, Nampt, Ncoa4-ps, Nebl, Nedd1, Nedd4, Noct, Npc1, Ear2, Nr3c1, Obscn, Ogfr, P2ry1, P4ha1, Pdha1, Pdk4,
Pex10, Pirt, Pkn2, Pnp2, Ppp1r3b, Ppp1r3c, Ppp2r3a, Pramel12, Prepl, Prg4, Prmt1, Psma7, Ptprg, Pygo1, Qpct, Rab18, Rab7, Retnla, Rmnd5a, Rnase2a, Rnf14, Rpl14-ps1, Rsrp1, Sap18b, Scand1,
Scn5a, Sel1l, Sema4c, Serinc1, Serpina3g, Serpina3n, Sgcg, Spp1, Slc12a7, Slc22a5, Slc25a18, Slc25a34, Slc39a14, Slmap, Sorbs1, Sqstm1, Sra1, Srsf2, Stat5a, Stom, Tacc2, Tbx20, Tcea1, Tcl1b3, Tfrc,
Tgoln1, Tgoln2, Timp1, Timp3, Tmem144, Tmem47, Tnfrsf23, Top2b, Trak2, Trappc3, Tug1, Twsg1, Txlnb, Ube2g2, Upk3a, Usb1, Vcl, Vegfa, Vps35, Yipf7, Zcchc3, Zfp106

Down-regulated or lower (378):
1110018F16Rik, 1110038B12Rik, 1500002F19Rik, 1700012D01Rik, 1700023H06Rik, 2210418O10Rik, 2310040G07Rik, 2500002B13Rik, 2610319H10Rik, 2810021J22Rik, 2900009J20Rik, 3110040M04Rik, 3300002P09Rik, 5330406M23Rik, 5830408B19Rik, 6030451C04Rik, 9130004J05Rik, 9230108I15Rik, A130040M12Rik, A430102J17Rik, A730054J21Rik, A930035D04Rik, Abhd17c, Abhd3, Ablim3,
Abra, Adcy7, Aff2, Ahnak, AI256396, AI413582, AI426330, Akap12, Alad, Aldh18a1, Aldh1b1, Alpk3, Alyref2, Amacr, Ampd2, Ankrd16, Antxr1, Anxa11, Anxa4, Aplnr, Aqp1, Arap1, Arrb1, Arrb2, Arrdc3,
Atf3, Atf5, Atg10, Atosa, B3galt2, Bambi, BB166591, Bcl6, Bex1, Bhlhb9, Borcs6, C1qtnf3, Canx, Card6, Casp8ap2, Casq1, Ccdc122, Ccdc85b, Ccn1, Ccn2, Ccnd1, Cd163, Cdh5, Cep170b, Chac1,
Chaserr, Chtf8, Ciart, Cited2, Ckap4, Ckb, Clec2d, Cln6, Col11a1, Col4a4, Comtd1, Crebbp, Csgalnact2, Ctla2b, Ctnnbip1, Cul5, Cyb5r1, Ahrr, D530037H12Rik, D830026I12Rik, D9Ertd256e, Dcaf13, Ddah1, Ddit4, Dhrs3,
Dis3, Dmpk, Dmxl1, Dmxl2, Dnajb14, Dnajc25, Dnase2a, Dnm3os, Dtx3l, Dusp3, Dusp6, Ecscr, Eef1akmt2, Efemp1, Egln3, Egr1, Ehbp1, Eml2, Endod1, Enpep, Eprn, Erap1, Evi5, Fam107a, Fbxo32,
Fcna, Fnip2, Fubp3, Fyn, G3bp1, Gars1, Gas2l3, Gbp3, Gde1, Gdpd3, Gga2, Glrx2, Gm14288, Gm14326, Gm14399, Gm14419, Gm14434, Gm2897, Gm3373, Gpr153, Gpsm3, Gramd4, Gsg1l, Hacd4, Hectd1,
Hecw2, Heg1, Hexb, Hint2, Hmcn1, Hnrnpl, Hpgd, Hsd17b12, Hsd17b8, Hspa12b, Hspa2, Ift122, Igfbp3, Ilrun, Insig1, Irf2, Itpripl2, Junb, Kcnj14, Kcnk2, Kcnt2, Kdelr1, Kif13a, Kif1c, Kif26b,
Klf15, Klf6, Klhl2, Klhl41, Klk8, L2hgdh, Lacc1, Ldb2, Ldlrad3, Leng8, Leo1, Lilrb4a, Lipo1, LOC106740, Loxl3, Lrp11, Lrp5, Lrrc8a, Lyrm4, Lyve1, Man1b1, Manba, Map2k6, Map4k4, Mapre3,
Marf1, Max, Mbip, Mcf2l, Mcm3ap, Me3, Mettl14, Midn, Mir100hg, Mlh3, Mndal, Morc2a, Ms4a6b, Msantd2, Msh6, Muc15, Mul1, Myh7b, Myh9, Myl1, Mylk4, Myrip, Nab2, Naglu, Napepld,
Nbea, Ndrg4, Neat1, Nfil3, Nhlrc3, Nipsnap3b, Myc, Npm3-ps1, Npr3, Nr1d1, Ntn4, Nudt12, Ofd1, Optn, P4ha2, Pabpn1, Pacrgl, Pacs2, Paip1, Pakap, Pald1, Pam, Parp3, Parp4, Pcdh1,
Pdcd4, Pdcd7, Pde5a, Pdgfc, Pdp1, Per1, Pfn1, Pgrmc1, Pik3ca, Pisd-ps1, Pitpnc1, Pkn1, Pla2g5, Plekhj1, Pltp, Podxl2, Pou3f1, Ppm1h, Ppwd1, Prelid3b, Prkd1, Pkd1, Prnd, Psmb2, Ptpn21, Pwwp3b,
Pxdn, Pygl, Qser1, Rab5c, Rasgef1b, Rbms2, Rbmxl2, Rdh13, Relb, Rgp1, Rhox5, Rida, Zfp36, Rnu7, Rps6ka1, Rrn3, S100a8, S100a9, Sap30, Scara3, Selenow, Sfrp2, Shroom4, Sirt1, Slc16a2,
Slc17a7, Slc35c1, Slc39a1, Slc39a7, Slc4a2, Slf2, Slitrk4, Smad1, Smarca1, Smarcc2, Smco4, Smg1, Sncg, Snord104, Sod1, Sox13, Sp3, Spr, Sprr1a, Spry1, Srpx2, Srrm2, Srrt, Stard10, Sumf1,
Tamm41, Tanc2, Tdp2, Tgfbi, Thrap3, Timp4, Tmbim1, Tmcc2, Tmem14a, Tmem160, Tmem250, Tnxb, Trim3, Trim32, Tspan12, Tstd2, Ttll7, Ttn, Tubb2b, Tubgcp3, Ube2q2, Ubtd2, Ubxn2a, Uchl1, Upf3b,
Uprt, Vapb, Vat1, Vps33b, Vsig4, Wif1, Wnk1, Wtap, Yars2, Zbtb18, Zfp110, Zfp119a, Zfp119b, Zfp217, Zfp326, Zfp423, Zfp458, Zfp58, Zfp626, Zfp652, Zfp704, Zfp810, Zfp9, Zfp931, Zfp946,
Zfp979, Znhit6

Set: Prkcz KO mouse GSE29145 sample 1093
Study: GSE29145
